CPC005 A375 24H-cv 1808-10.0
Homo sapiens, Enrichr library LINCS L1000 Chem Pert

Set type: genes differentially expressed after treatment with a drug or compound
Resource: https://clue.io/

Up-regulated or higher (69):
- SIGLEC8 (sialic acid binding Ig like lectin 8)
- LIMCH1 (LIM and calponin homology domains 1)
- SRC (SRC proto-oncogene, non-receptor tyrosine kinase)
- PMVK (phosphomevalonate kinase)
- IMPDH1 (inosine monophosphate dehydrogenase 1)
- PODXL (podocalyxin like)
- ABHD2 (abhydrolase domain containing 2, acylglycerol lipase)
- SLC38A7 (solute carrier family 38 member 7)
- RAB5A (RAB5A, member RAS oncogene family)
- CALM1 (calmodulin 1)
- MTMR7 (myotubularin related protein 7)
- FUBP1 (far upstream element binding protein 1)
- ZWINT (ZW10 interacting kinetochore protein)
- SPICE1 (spindle and centriole associated protein 1)
- NREP (neuronal regeneration related protein)
- OR10J1 (olfactory receptor family 10 subfamily J member 1)
- MLEC (malectin)
- SERPINB13 (serpin family B member 13)
- ZNF821 (zinc finger protein 821)
- ZXDB (zinc finger X-linked duplicated B)
- IER3 (immediate early response 3)
- APOC4 (apolipoprotein C4)
- ZNF329 (zinc finger protein 329)
- EPHX2 (epoxide hydrolase 2)
- CRYGC (crystallin gamma C)
- SPINK2 (serine peptidase inhibitor Kazal type 2)
- DTL (denticleless E3 ubiquitin protein ligase adapter)
- CAST (calpastatin)
- ZXDC (ZXD family zinc finger C)
- CDK13 (cyclin dependent kinase 13)
- CPNE6 (copine 6)
- ZSCAN5A (zinc finger and SCAN domain containing 5A)
- MAPRE3 (microtubule associated protein RP/EB family member 3)
- MCTP1 (multiple C2 and transmembrane domain containing 1)
- ITGB3 (integrin subunit beta 3)
- SFN (stratifin)
- CASKIN2 (CASK interacting protein 2)
- SLC38A6 (solute carrier family 38 member 6)
- ZNF816 (zinc finger protein 816)
- VIPAS39 (VPS33B interacting protein, apical-basolateral polarity regulator, spe-39 homolog)
- PRX (periaxin)
- AAK1 (AP2 associated kinase 1)
- LARP1 (La ribonucleoprotein 1, translational regulator)
- ZWILCH (zwilch kinetochore protein)
- RREB1 (ras responsive element binding protein 1)
- ASGR2 (asialoglycoprotein receptor 2)
- DCAF11 (DDB1 and CUL4 associated factor 11)
- TBC1D1 (TBC1 domain family member 1)
- DBH (dopamine beta-hydroxylase)
- LINC00115 (long independently transcribed non-coding RNA 115)
- YME1L1 (YME1 like 1 ATPase)
- PROM1 (prominin 1)
- BAZ2A (bromodomain adjacent to zinc finger domain 2A)
- ANAPC5 (anaphase promoting complex subunit 5)
- IL16 (interleukin 16)
- ZSWIM1 (zinc finger SWIM-type containing 1)
- DUSP6 (dual specificity phosphatase 6)
- ARHGEF16 (Rho guanine nucleotide exchange factor 16)
- RAP2A (RAP2A, member of RAS oncogene family)
- PTMA (prothymosin alpha)
- ADRA1A (adrenoceptor alpha 1A)
- RPA1 (replication protein A1)
- KCNMA1 (potassium calcium-activated channel subfamily M alpha 1)
- BFSP1 (beaded filament structural protein 1)
- CCL18 (C-C motif chemokine ligand 18)
- NQO2 (N-ribosyldihydronicotinamide:quinone dehydrogenase 2)
- CRYGB (crystallin gamma B)
- DYNC1LI2 (dynein cytoplasmic 1 light intermediate chain 2)
- CRB1 (crumbs cell polarity complex component 1)

Down-regulated or lower (35):
COCH, EDNRB, CYP4A11, ACKR4, SMG7-AS1, CYP51A1, NOSIP, CAPRIN1, WDR26, ETHE1, DPT, HSD17B12, IFI44L, HADHA, IPO13, PPP6R1, DMWD, AGRN, BABAM2, ESRRA, CLN8, CDK16, CNOT3, CNOT8, ADCY2,
GAPVD1, IL27RA, CAPNS1, EPS15L1, EPOR, CACNB2, ARHGAP35, HCG4, DICER1, COL19A1
